Gene list: CPC006 VCAP 24H-BRD-K35716340-12.0
Species: Homo sapiens
Database: Enrichr library LINCS L1000 Chem Pert
Set type: genes differentially expressed after treatment with a drug or compound
Resource: https://clue.io/

Up-regulated or higher (50):
AASS, ABR, ACAD8, ADD3, ADRA1A, AHNAK, AKAP13, ARHGAP12, ARHGAP28, ARID4B, ASXL2, ATP5MJ, ATRAID, CCDC144A, CD40, CLEC7A, CLOCK, COL5A1, COLGALT2, CTDSP1, DTX2, EBAG9, ECPAS, EIF5A, EPS8L1,
EYA2, GATA1, GPRASP3, HADH, HAX1, HBB, HTR3A, IFNA14, IL13RA1, IL16, LRBA, OXCT1, PLS1, PPFIBP2, PPIA, PRKCI, SFRP1, SIRT3, TAFAZZIN, TBX10, TFEB, XK, ZC3H7B, ZXDB, ZXDC

Down-regulated or lower (36):
- ABCA5 (ATP binding cassette subfamily A member 5)
- AFF1 (ALF transcription elongation factor 1)
- APOE (apolipoprotein E)
- C6orf62 (chromosome 6 open reading frame 62)
- CCNC (cyclin C)
- CDH2 (cadherin 2)
- CDT1 (chromatin licensing and DNA replication factor 1)
- CES2 (carboxylesterase 2)
- CHMP6 (charged multivesicular body protein 6)
- CIB2 (calcium and integrin binding family member 2)
- CLEC4M (C-type lectin domain family 4 member M)
- CYP51A1 (cytochrome P450 family 51 subfamily A member 1)
- DDX49 (DEAD-box helicase 49)
- DHRS2 (dehydrogenase/reductase 2)
- FGA (fibrinogen alpha chain)
- HCG4B (HLA complex group 4B)
- HNRNPL (heterogeneous nuclear ribonucleoprotein L)
- IDUA (alpha-L-iduronidase)
- IGFBP1 (insulin like growth factor binding protein 1)
- MRPL24 (mitochondrial ribosomal protein L24)
- NPAS1 (neuronal PAS domain protein 1)
- NR0B1 (nuclear receptor subfamily 0 group B member 1)
- NR0B2 (nuclear receptor subfamily 0 group B member 2)
- PLEKHJ1 (pleckstrin homology domain containing J1)
- PLXND1 (plexin D1)
- PRB1 (proline rich protein BstNI subfamily 1)
- PROS1 (protein S)
- PSMC6 (proteasome 26S subunit, ATPase 6)
- RAB11B (RAB11B, member RAS oncogene family)
- RETREG2 (reticulophagy regulator family member 2)
- SPAG7 (sperm associated antigen 7)
- ST3GAL5 (ST3 beta-galactoside alpha-2,3-sialyltransferase 5)
- TIPARP (TCDD inducible poly(ADP-ribose) polymerase)
- XPO7 (exportin 7)
- ZNF232 (zinc finger protein 232)
- ZNF862 (zinc finger protein 862)
